Organism: Homo sapiens
Source: CM4AI KOLF21J CRISPRi Gene Perturbation Atlas, Harmonizome

Up-regulated genes (206):
ATOH7 CCL27 MS4A5 DRG1 GUCY2F IL20RB TSPEAR BCAP31 MRPL15 C11orf87 KDELR1 P4HA1 SPATA31H1 C8orf48 CLDN2 USP26 C11orf91 RGS2 LRCOL1 NUP62 PSG9 CHRNA10 IL23R PMAIP1 GJB1
TCEA3 LRRN4 LAMB3 PTGER4 PIM1 RERGL MSX2 DPEP1 LRTM2 KLHL12 KLF2 EGR3 KIF21B OR5V1 XCL1 NPIPB9 ASPA FDPS TSHZ1 CLEC12A C22orf31 SMCR8 ETV3L NUTM2F SLITRK1
TMCO6 SLC6A2 NDRG1 TDRD10 OR51I2 DEPDC4 PTK6 NPDC1 BRDT PFN4 MUC20 BRSK2 FITM1 SERTM2 COX8C F2 CFAP61 NMUR2 NXNL1 CNTN6 DND1 SLC22A7 SLC28A2 SLFN14 SMPDL3B
ZNF467 KIF1B TTC5 CHRFAM7A DNAAF4 SPRR2E GJA10 AJUBA RIPK3 ABRA CHST5 HSD17B13 SOSTDC1 PRMT2IP RGPD3 ANGPTL3 GYPB CPZ CARD9 STC1 FBL H1-1 AKR7L TRPM6 SIGLEC7
SIX3 CIITA SHE PFKM SPATA46 VN1R2 TAPBPL ADAM20 LYLDT1 MFRP VCP OR52N2 MYH1 CRTAC1 SLC39A2 COL6A5 TCERG1L SAMD15 LTB PCDHB10 NUPR1 TMEM238 DSE ARSG SPINK2
SLC5A7 SPRR2F ANGPTL7 CORO6 APOBEC3A OR56B2 BTF3L4 FAM167A DEFB134 NTSR2 CABP4 TBC1D28 LOC124903233 PDC CRYBB3 HTRA2 REST CFAP52 CCDC116 TRPC7 POLR3H PHB1 PGM5 MRPS16 S100A2
MSMP ANXA8 GPR52 SLC25A41 SCG2 IFITM10 ENPP6 NPFFR1 ISLR2 SOX1 SLC5A9 CNOT6L GPR20 GOLGA8M TAS1R1 NDUFB6 EDDM3A LRRC14B CGB7 LEMD2 HTR4 GC HSPD1 UGT1A7 P2RY13
RETSAT SH2D1B PSCA P2RX3 GOLGA8R SAG DMP1 MDFIC ZNF703 ITGB7 TIA1 ZNF705G TNFSF13 HGD LOC124906010 RNF133 SMIM22 IMPG1 KRT222 LRRC63 CYP4B1 LARP1B CACNG3 FCER1G ACOT1
ARMS2 ITGB1BP1 CASTOR1 NIBAN1 PPP1R27 GATA6

Silenced gene: MFSD14A
